colitis DOID-0060180 human GSE6731 sample 761
Homo sapiens, Enrichr library Disease Perturbations from GEO

Study: GSE6731
Set type: genes differentially expressed in disease samples or models against controls
Resource: http://www.ncbi.nlm.nih.gov/geo/

Up-regulated or higher (241):
ACSL4 TIMP1 ALAS1 TNFAIP2 MYH8 SOD1 NUCB2 IGK LARS2 MKNK2 IGLV@ LEFTY1 SLC39A8 IGFBP7 DMBT1 HSP90B1 RGS3 ANXA1 SPINK5 ASS1 BHLHE40 AP3D1 CENPA LOC1720 SPINK4
SAMHD1 CCNB2 IDH2 DCTD TPM4 SAA1 ADM DBI TCAP C1QBP LCN2 PCYT2 IGHM MYDGF CHGA ALDH1A2 CD81 TNFAIP6 NID2 MRPL3 RCN2 CBX1 ENPP2 PDZK1IP1 CXCL8
FDFT1 PLD3 FN1 SLC28A2 GPNMB CXCL3 ITGB2 STS RARRES1 TGM2 KIAA0894 FASN GTF2H2C GRM8 LOC100294411 TMSB10 PDIA5 CD53 PSMA5 DKFZP564C152 CXCL2 S100A9 TLR2 NDC80 UBD
SMC2 CXCL9 CASP5 SERPING1 POLR3G HERPUD1 PDCD6 POU2AF1 TTLL4 PPID ORM1 C4BPA CASP1 TMEM97 MSMO1 LCP2 C1QB NCAPD2 SPINK1 GCG CCL20 P2RY2 S100A8 MIF LRP8
FABP5 TLN1 CHSY1 CYP51A1 PRDX2 CXCL6 CXCL1 CTSK EIF3I CDK1 ARFGAP3 CXCL11 ZNRF4 TAP1 G0S2 CDKN3 IGHG4 FSCN1 ACSL1 CDC6 LYZ SNURF GMDS IFI30 MELK
IARS1 PLA2G7 CBX4 REG1A MMP9 EIF4H FCER1G CYP1B1 CFHR4 KPNA2 HMGB2 CCL18 TENM4 SEC13 FLII CYB561 NAMPT HIF1A INSIG1 ANXA2P1 FCHSD2 GBP1 BAG2 HCK ADAM9
TNIK REG1B MVD ARL1 PF4 CFB CD99 SRPRA PAFAH1B3 CD55 LPIN1 SRGN MCCC2 SMC4 PHLDA2 ARPC1A LPCAT1 MSI1 COL15A1 SLC6A13 NNMT MRC1 TYMP ATP5PB PLXNC1
VNN2 PCLAF UNC50 LOC100510519 PLA2G2A OXCT1 CCNB1 RPS2 PI3 NOS2 IFI16 FUS CLU MMP7 ICAM1 SQLE CEBPD PRDX4 TUBA1A LILRB1 NDUFS8 PNO1 OLFM4 GLRX ABCA12
COX5A USO1 CEMIP LDHB ZNF23 BCL2A1 BTF3P11 CTSS PDIA3 KRT14 SEC24D F13A1 CLINT1 ACAT2 FCGR2A SLBP CEBPB PCBP1 H2AX SGMS1 COMT CHI3L1 IL6 IGHG1 FDPS
S100A11 LCP1 ATP5F1B HNRNPA2B1 SERPINA1 STAT3 RGS16 MICB PCM1 COQ2 KDELR3 PGAM2 IGLV1-40 FCGR3A UBE2L6 EPHB6

Down-regulated or lower (359):
ABCA8, ABCB1, ABCB4, ACADM, ACBD3, ACOT8, ACTR2, ACVR2A, ADAMDEC1, ADCY6, ADD3, ADGRA3, ADH1C, ADIRF, AGA, AGL, AKAP1, AKAP9, AKR1B10, AKR1C1, AKR1C3, ALDH5A1, ANK3, ANKRD12, ANKRD46,
ANPEP, APOBEC3B, AQP8, ARHGEF6, ARL4A, ARMC8, ARNT2, ASL, ATP1B1, ATP2B1, ATP8A1, ATP9A, ATXN1, AUTS2, BBIP1, BBX, BCAS1, BCL10, BLOC1S1, BLTP1, BMP2K, BPTF, BSG, BTBD3, BTG3,
CA1, CA12, CA7, CACYBP, CALCRL, CAPZA2, CBX6, CD2AP, CDC14A, CDC42EP3, CDK14, CDK19, CDX2, CEACAM7, CEP350, CGRRF1, CHD1, CHD9, CHP2, CKB, CLCA1, CLDN8, CLSTN1, COBL, COL17A1,
COL5A2, COX20, COX7B, CPA3, CPEB3, CPN2, CREB1, CRIP1, CRISP2, CTNNB1, CUL3, CUL4B, CUL5, CXADR, CYP24A1, CYP3A5, DCAF8, DCUN1D4, DESI2, DICER1, DKFZP586I1420, DLEU1, DNASE1L3, DSC2, DYRK2,
EDN3, EFNA1, EIF4EBP2, EMP1, ENDOD1, ENPEP, ENTPD5, EPS8, EXPH5, EZR, FABP1, FABP2, FAM32A, FAU, FEM1C, FGF9, FGFR3, FMO5, FOXA2, FOXN3, FRG1, FRMD4B, FRYL, FRZB, FYB1,
GABBR1, GCLC, GLCE, GLS, GMFB, GNG7, GPA33, GPM6B, GPRASP1, GPRC5B, GSK3B, GUCA2A, GUCA2B, GULP1, H1-2, H4C3, HAPLN1, HBA1, HBB, HBP1, HLA-DQA1, HMGCS2, HOXA10, HOXA5, HOXB5,
HPGD, HSD17B2, HSD3B2, IFI27, IL1R2, ING3, ITM2A, ITPRID2, JOSD1, KBTBD11, KIAA0232, KLF10, KLF5, KLHL20, KRR1, KRT20, KRT8, LAMA3, LDAF1, LGALS8, LIMS1, LOC100288939, LOC100505643, MACIR, MALL,
MAOA, MAOB, MAP3K7, MAT2A, METAP2, METTL18, MGAT2, MGLL, MKRN1, MLF1, MMUT, MORC3, MSTN, MT1B, MTAP, MTF2, MTMR11, MXI1, MYLK, NAAA, NBPF9, NBR1, NCOA3, NDRG1, NDUFS5,
NEAT1, NECTIN3, NEDD4L, NELL1, NIPBL, NOL4, NPIPB3, NQO1, NR1D2, NR5A2, NRIP1, P2RX4, P2RY1, P2RY14, PABPN1, PADI2, PANK3, PCK1, PEA15, PER2, PEX11A, PHLPP2, PIK3CA, PIK3R1, PIP5K1B,
PJA2, PKN2, PLA2G10, PLAG1, PLCL2, PLIN2, PLOD2, PLP1, PLPP1, PLXNA2, POGZ, POLR1F, POSTN, PPARG, PPFIBP2, PPP2R5E, PRDX6, PRKACB, PRKCI, PRKG2, PRNP, PROM1, PRSS2, PRSS3, PSD3,
PTBP3, PTN, PTPRR, RAB40B, RBP1, RBP4, RCAN2, RETREG1, RGS13, RHOC, RMND5A, RND3, RO60, RPGR, RPL23AP53, RPS4Y1, RPS6KA5, RRAS2, RSBN1, RSRC2, RTN2, SATB1, SATB2, SCAF8, SCARF1,
SECTM1, SELENBP1, SELENOW, SEMA6A, SERPINB7, SHOC2, SIPA1L1, SIVA1, SLC16A1, SLC1A1, SLC26A2, SLC4A4, SLC4A7, SLK, SMAD5, SMPDL3A, SMURF2, SNHG29, SOCS2, SOSTDC1, SP3, SPAG1, SPAG9, SPINT2, SRI,
SRR, STMN2, STX3, SULT1B1, SUPT20H, SYNJ2, TACC1, TAF7, TANK, TAX1BP1, TBL1X, TESK2, TIPRL, TLR3, TM4SF5, TMEM47, TMEM87A, TNFAIP3, TNPO1, TOPORS, TP53TG1, TRAK2, TRAPPC8, TRIM13, TRIM9,
TSC22D1, TSPAN7, TST, TTBK2, TXNIP, UBE4A, UGDH, UGT1A10, UGT2B15, UGT2B17, UGT8, USP12, USP8, VILL, VIPR1, VPS13A, WDFY3, WSCD2, WTAP, WWP1, WWTR1, XK, YTHDF3, ZBTB6, ZC3H13,
ZFP36L1, ZFYVE16, ZG16, ZNF148, ZNF254, ZNF268, ZNF292, ZNF518A, ZNF787
